DNMT1 KO MOUSE GSE31626 CREEDSID GENE 1236 DOWN
Mus musculus (genes given as human orthologs), ChEA3 benchmark signatures

Content: genes that go down after a single transcription factor is knocked out, knocked down or overexpressed (GEO study)

Genes (325):
TPM4, TOM1, PGLYRP1, FCER1G, PCBP1, CNN2, ARAP3, NCAM1, RAC2, MKI67, DNAJB11, COTL1, CCNB2, PAPSS2, IGSF6, HP, S100A8, ACOT8, TPI1, CLEC7A, PYHIN1, ADGRE1, COPS9, EMC10, IPO7,
PRG2, C1GALT1C1, TKT, SPN, CLDN15, DEK, CRELD2, ADGRL4, LIMA1, VAT1, GFI1, RRM2, SLPI, XPNPEP1, YWHAE, TNFAIP2, ATP6V0E1, NAP1L4, SYNE1, TMCO1, NDUFB3, RBMXL1, ZEB2, ACYP1, LILRB4,
H2AX, LDHA, APPL1, EIF3D, POLR2L, TMED3, MLEC, LGALS3, RANBP1, TFEC, KRTCAP2, MTMR9, ACTG1, S100A10, MPO, RFWD3, PRR13, FLOT2, SERF2, GRN, GPX3, RPS6KA1, PGD, SENP3, TRAPPC2L,
F10, RPIA, CD24, CALR, NPTN, CTSG, NUCB1, SMDT1, ATP5PF, SOD1, HSPH1, MIEN1, SEM1, TOMM6, PSMC3, TUBA1B, NUP93, CRIP1, UNG, PRDX1, PFDN6, CEBPD, LST1, FKBP2, S100A9,
TACC3, RNASEH2C, COX6B1, RFC2, COX5A, GATM, HNRNPA3, TUBA4A, PLIN2, ATP5MC3, INCENP, SERPINE2, TALDO1, PGK1, PRG3, GMNN, DDX39A, SPCS3, ETFB, VKORC1, UBA5, MRPL12, HMGB2, MICOS10, MPND,
ZNHIT1, RRM1, SH3BGRL3, CXCR4, HEXA, NDUFA1, S1PR4, CRLF2, ALDH9A1, HNRNPM, EMP3, MCM7, SDHB, KHK, REXO2, DNMT1, RGS10, OSTF1, H2AZ1, CFP, CHMP2A, LYPLA2, CHFR, LIG1, ANAPC15,
ITGB7, H2BC13, ACOT7, ELANE, H1-4, NDUFA13, MYL6, KDELR2, BLMH, NDUFA2, RPS27A, RBBP7, PRELID3B, TUBB2A, ALYREF, CSRP1, TMSB10, NUP210, APRT, UBA1, HNRNPUL2, TMBIM6, CCNA2, MRPL39, HK2,
SCP2, ATP6V1E1, DNAJC9, FDX1, NUP107, ESYT1, ATP5PD, SYCE2, NDUFV3, CD163, HSDL2, PYGL, YWHAH, NUDT1, ATP5F1D, CDC6, POLR2G, CENPA, AP2M1, NME2, MAD2L1, E2F8, CSF1R, ATP6V1A, CETN3,
SIVA1, LRWD1, FAM107B, ALDH2, HDAC2, EZH2, RAN, VMA22, SGPP1, AMPD2, ELOVL5, NDUFB7, PHF5A, TMSB4X, PSMD13, MCM6, VIM, LAMTOR2, NDUFA5, PTGR1, TUBA1A, CYBA, FEN1, DRAM1, AURKA,
CHCHD1, LPL, SLBP, HAT1, SUN2, LRG1, ASF1B, DBI, DIO2, CTSC, C3, PSMB10, COPRS, IFI30, GPHRB, GNG10, SELPLG, CNDP2, MFHAS1, NDUFC1, EDF1, AIP, TMEM109, PRKCB, ALDOA,
THAP11, CSGALNACT2, ADA, PET100, PCNA, CST3, TNFSF13, ATP5F1E, MPC2, SIGLEC5, TAGLN2, SNRPG, CD177, PROM1, RETREG2, CHMP5, SELENOT, UPB1, PPP2R5A, CAMP, TOP2A, SEC61G, NSMCE1, FPR2, MICAL1,
BIRC5, RNF123, ATP6AP2, CHCHD2, NUCB2, CD48, CEBPB, RBX1, HEXB, H3C2, VILL, MS4A3, STMN1, PRDX5, TTC13, M6PR, DYNLL1, MED21, GINS1, CTSH, RASL11B, LGALS1, HSPA2, MCM4, FRG1,
MGST2, PFN1, PADI2, MCM5, MANF, HNMT, LDHB, RPN1, NKG7, ABRACL, H4C3, IRF8, SMPDL3A, EEF1D, B4GALT6, HVCN1, H2AZ2, OLFM1, RFLNB, PRTN3, TWF2, CKS1B, USE1, CKAP4, DSTN
